Organism: Homo sapiens
Source: Enrichr library RummaGEO DrugPerturbations 2025
Set type: genes differentially expressed after treatment with a drug or compound
Resource: https://rummageo.com/

Up-regulated or higher (1263):
ERI1 RAB7A DOK3 RAB27A FERMT3 RCVRN CCPG1 APLP2 CYRIA CYP7A1 E2F3 KMT5A METTL9 LYN FCAR SOS1 SPG11 DACH1 BCL2A1 PTTG1IP CLASP1 DYNLT1 RAB5A ALDH1A2 GPR27
ARID4A USP15 SLC8A1 IER3 MCTP2 FEM1C PFKFB3 ITGAM ZNF407 ABCA13 PHF12 RBPJ TMEM169 NADK SLC16A3 PICALM TFE3 RNF149 PRKAA1 GADD45B GGH N4BP2L2 ABHD13 VNN1 SLC26A8
KIAA0232 MPZ NHLH1 PLXNC1 TNFSF14 UBE2D1 ARB2A CDK14 ZNF100 TLN1 ACTN1 MGAM2 INTS6 PRKCSH TPST1 NBEAL2 SNX10 IHO1 NIN CEBPD STS ACOX1 SCNN1B IVNS1ABP MANSC1
LHFPL5 PIP4P2 SEMA4A DPH3 CARD8 COL6A3 SLC38A1 PXK SELPLG LOXL1 POMP C4BPA CCNG2 SLC35A5 ZNF319 MAP1LC3B EPAS1 PRKAR2A PIK3CB PHF21A PIM3 SLC11A1 PPP2R5A SOCS3 RPS6KA3
GOLPH3 TUBA4A TANK GASK1A CACNA1E DYSF CSF2RA OSBPL6 FBXO40 IFITM1 ANTXR2 CCDC93 LGMN MBD6 ARPC2 TBC1D8 CYB5R4 SF3B6 CTBS ACAP2 SELENOT CUL3 DHRS9 DHRS13 MYT1
S100A9 MILR1 PTPRE CDC25C KCNH7 ACAP1 RILPL2 KLF7 SPPL2A CLVS1 TLR10 NRBF2 RNASEH2A CLEC4D BCL6 EIF4G3 IFNGR1 MMADHC RAD23B RIN3 SNTB2 SKAP2 PELI2 NUPR1 PAG1
MACIR LIMK2 TMEM185B HCK ZNF787 RASSF2 WDR47 KMT5B ETS2 ZFYVE16 SHKBP1 GLIPR2 MTMR6 ADAM32 IGSF6 UBE2J1 SAMD8 STOM TUBGCP3 VDAC2 GRIP2 TP53BP2 NXPE3 OMG CEP170
DOCK11 CYRIB ANXA3 CEBPA TMEM167B RAP2C SPI1 NFAM1 ARTN CFLAR LIPK FGD4 CCDC17 NFIL3 EDEM2 H2BC21 H6PD RABGEF1 ASAH1 TSPAN12 ULBP3 TCAIM ALPK1 EVI2A UBE2C
RAB43 GTPBP1 ARL8A CD93 PLPP4 REL SPTLC1 FKBP5 ARID5A PROM2 TMEM167A UEVLD DYTN SIPA1L2 PRKCD ACTR2 LMNB1 PAQR6 ATP11B OLFML3 HYAL2 NEDD4 ADCY4 CTSD SLCO4A1
CAP1 STX3 SUMO4 SPRY3 SERPINB8 B4GALNT2 C9orf72 SHROOM2 KYAT3 TPD52L2 ZDHHC20 MTHFD2 ITM2C ZNF281 PTK2B EXT1 TRIP12 JAK3 HPCAL1 N4BP1 ASPH SERPINA9 GALNT3 IRF2BPL MSRB1
CERT1 MAB21L3 ARPC5 TG OTUD1 LY96 CHUK DICER1 VPS8 HDGFL3 CCDC126 NTSR1 HPD ATP6V1C1 PDZD8 PGAP1 DUSP12 RNF13 TXN2 KL KLF6 FUT7 MOB3C SPATA31G1 TBC1D14
EMB MAFG HIPK1 SNX32 RAB20 GPR37L1 SP100 ELF3 MMP28 LILRA3 CORO2A AQP9 TTPAL PHACTR3 PIK3AP1 PPP1R12A TENM1 PTBP2 STK38L LRRC4 ELL2 CCT6B NAIP VCPIP1 NATD1
SLC9A8 S100A6 SCFD1 PPP1R3B FBXO11 MRPL30 ACBD7 NRAS KDM7A GOLGA7 TMBIM4 HSDL2 TLR8 PTAR1 QTMAN VNN2 STXBP3 HOOK2 NOS1AP NGF PKD1L3 KIDINS220 IFITM2 EXOSC4 SIGLEC5
ANKRD9 AKIRIN2 TNFSF10 GFAP NKAIN3 NCF2 TAF9B PCNX1 ZNF106 DRAM1 ROCK1 LGALSL JAG1 ABCB6 CAPN13 VCPKMT HBP1 ALOX5 BEND7 SLC12A6 FKBP9 DHRS7 BLTP3B PFKFB4 PARP4
SPTLC2 SERPINA1 TMEM131 NLRC4 STRN3 FAM209A GNG10 AFTPH CRK TLR5 PRDM5 ELF2 TMEM70 STX16 UIMC1 RB1 GBA1 ACSL3 FAM8A1 MEF2A IL1R1 BOD1L1 MAP3K2 B4GALT5 MYRIP
RSBN1 RAB10 PRCP ZDHHC17 VAV1 GMIP IL17RA ATP11A UGCG ABHD12B BLTP1 C5AR1 SYCP3 DNTTIP1 STX11 MACROH2A1 IL6R C22orf42 PTGFR STEAP4 MFF FBXL5 RAB3GAP2 CEBPB TBK1
MAML3 TOM1 TMEM170B PECR YPEL5 NCOA3 CEACAM1 TMEM131L BCL11B RAB8B PPP1R3D LIN7A S100A8 ITPRID2 TET2 NTNG2 CAPZA1 BORCS8 LILRA5 ACVR1B CD53 RAB2A CACUL1 KLHL15 MCEMP1
BAZ1A MYADM CRISPLD2 CLEC1B RAP1A WASF1 DCP2 CHIT1 PRRT4 KAZN JCHAIN P2RX1 PADI4 NSUN7 AKTIP PTPRJ ANKRD55 MEFV QKI PIGB PHAF1 MTARC1 PTX3 RNF145 SLC7A8
LPCAT2 SAMSN1 LAMTOR5 GLT1D1 SCD5 SLF1 SLFN12 MMP9 STAG2 SHROOM4 ASB7 GALNT14 TOR1AIP2 MAPKAPK2 MBOAT1 KIAA0825 APOBEC3A_B FSTL4 RAB18 MED12L SAP30 SLC25A24 ADGRE2 SLC26A6 EIF4E3
HIF1A PADI2 NOTCH2NLB ERG PRUNE2 DDAH2 ACAA1 KIR3DS1 LAMP2 MTX1 SNX6 PHTF1 STX7 SLC71A2 TNFAIP6 RNF141 IL1RN VPS9D1 TAOK1 SGMS2 RBM47 CYP4F2 BTBD10 HRH2 FPR1
MYL12A CDC42EP3 PPP1R21 ATXN1 STK17B KNL1 MKNK1 SLC22A4 SDCBP GNAI3 SP3 SRPK1 GLP2R CDA SLC2A3 PHF23 NLRP12 GMFG STK16 RPL17-C18orf32 NETO2 HSD17B2 FAM89A MCU SIGLEC9
ETNPPL DNAH17 AVL9 PTPRC C1GALT1C1 SEPTIN14 NT5C3A FCER1G JAK2 GRAMD1A OAT VASP TAAR9 CAMKK2 TECPR2 KCNJ15 RGS2 ULK1 HEBP2 AGO4 GPCPD1 JKAMP TSHR LPGAT1 CARD6
SLC12A9 LASP1NB XRN1 ORM2 GPR65 SELL SLC18A2 LRRC75B KREMEN1 NABP1 PDS5B ITSN2 ZNF254 LBR FNDC3A AMPH RNF138 ST3GAL4 MICU1 ABITRAM MICAL1 ITGB4 PYGL MYBPC3 KIR2DL5A
SSH1 ABCA2 SPATC1 SMPDL3A IFNAR1 IL18R1 ADM MLKL SNX13 NR3C1 FAM228B BASP1 KCNG2 NDUFAF1 ABHD16A VANGL2 CMTM2 PLBD1 CYBA MTMR10 KIR2DS5 LMO2 KCNE1 SLC38A2 TRIQK
FAR1 NFASC PIAS1 IL33R RAB31 GUCY2C NSG2 ABCA9 PROC GNB4 CGAS RCOR1 DNAH14 OPRL1 BTBD19 RUNX1 MYO10 AGFG1 ADAP1 PLSCR1 OLAH RNF111 USP32 APBB2 FAM241A
BRIP1 SOD2 KCNJ2 RRAGD ATP6V0D1 SYNE1 RSPO3 CARD16 ACTR3 NLRX1 RNF135 SRGN CD164 VSIR PIK3CG HPR LIPN DCPS LGALS8 TMPRSS2 IRS2 PNPLA1 IPMK ZBED11 CEACAM8
MTMR3 TRIM25 ATF7 CMBL AIM2 PTEN SH3GLB1 ATP6V0E1 CPEB2 MSL3 PGAP2 KCNE3 TAB3 PLPP3 PKM OSBPL8 NAMPT SLC36A1 AGTPBP1 NUP58 TPST2 IRAK3 MAPK14 PPP2R3C B3GNT8
CCNL1 DENND3 BCLAF3 ST3GAL2 IQGAP1 ADAM8 CAPN3 DAAM2 NECAB1 KLHL2 NOP10 XIAP NGLY1 HTATIP2 UBXN2B TMOD3 ALOX5AP TAAR1 ZBED6 ATF6 HHEX WSB1 LRRK2 MS4A6A SLC9A1
IFNGR2 DHRS7B SIRPB1 FPGT RBMS1 MIER1 ARL11 STAT5B CCDC69 TMC1 ATP6V0A1 RHOT1 ST6GALNAC3 CD59 LAMTOR3 RNF144B OR5AS1 TLR1 FLOT2 RCAN1 MCMBP ZNF608 SYCP2 SPIDR TP53I11
GNAQ CKAP4 TLK1 ACE2 SVOPL SMG7 CA4 TLR2 LILRA6 CA12 AP5B1 TMT1B RTN4 SH3BP2 CMTM6 SULT1B1 RASA2 ASTN2 RXRA FAM151B PHGDH MAN2A2 ZNF292 ZBTB37 CPEB4
TAF13 TMEM33 S100A12 TNPO1 HTN3 GADD45A UNC5A BLOC1S2 SH3BP5L TMEM165 LIMS2 PPFIA1 PSTPIP2 GTPBP2 SHOX2 TLR6 SLC22A15 LMTK1 OR6Y1 RB1CC1 TOR1A ZNF438 BICD2 TMEM59 RALB
TSPO EXOC1 RAB5IF BNIP2 HSPBAP1 DDX59 TMED8 LIFR SERPINB1 ANPEP RD3L SPATA46 RNF130 GAS7 BCORL1 SLC44A1 CBL NT5C2 F5 SESTD1 XPO6 STXBP5 MFAP3 FAM53C CEP295NL
TMEM38A EXOC6 MAP3K20 EMILIN2 ANP32A ARHGAP26 MXD3 ADAM17 APMAP TNFSF13B TPGS1 CAPZA2 NLGN4X NFE2 APAF1 CNRIP1 SDF2 DNAJC5 HOMER2 RGS18 HSD17B11 VPS29 IQSEC1 PHF7 S100P
ERGIC2 CLEC4E FYB1 NCF4 NFKBIA VAV3 OPLAH HMGB2 TCIRG1 SPINK7 GSTO2 LRP10 CUX1 CSTA IL10RB PIK3CA CTSZ MIPOL1 PCMT1 CCM2 SEMA4B TXNRD1 GNAT2 LAMB1 PHIP
SCN9A FHIP1B BCAT1 MCTP1 OS9 CKLF MFN2 QPCT TMEM260 HSPA1B CFAP73 SNX27 CARS1 ZNF429 SLC25A40 UPP1 NCSTN ARHGAP24 MAEA INSIG2 PXYLP1 JDP2 IL1R2 SCAF1 SLC71A1
WASHC4 GYG1 CAPNS2 CCDC186 FNDC3B NOTCH2 COL9A1 UBAP1 FADD YWHAZ CST7 SFXN5 GCLM ACER3 SERINC1 TLE4 FES ARFGEF1 DLC1 ZFAND5 MEIKIN CD58 GPR160 POC1B-GALNT4 ITGAX
SULT1E1 FGF13 CYBRD1 PAPLN CR1 TSC22D3 RAB1A LTA4H HSD3B7 ANXA9 OR1D2 LRRN1 CARD14 CLIC1 TMLHE HAUS4 TSPAN2 COX7B GOLM2 SLC37A3 MBOAT2 TDRD9 TOR1AIP1 SCUBE2 TAS2R40
RTN3 LTB4R APH1B MGAM NTRK3 PDSS1 CYP1B1 UBA3 SHOC2 ARLN FCGR2A TBPL2 PGLYRP1 FBXO9 CSNK1A1 ZFC3H1 EBLN2 SLC1A3 ARL6IP6 KIRREL3 EXTL3 TWF1 NFKBIZ ST7L ENTPD1
CMTM4 PCMTD1 GLRX CSGALNACT2 MYL12B DNAJC3 SMARCD3 FAM177A1 ARID3A SBNO2 MSL1 DDIAS FNIP1 KCTD21 OSBPL9 P2RY13 TBC1D2 ZFAND6 RAB36 ATG9A C1QB NPL DPYD GRB10 TANC2
PHLPP1 CASR BROX HERC4 CHRNA2 NUDT19 C4orf17 NRDC ZNF222 HPSE DECR1 HOOK3 PGM1 FGR CDC50A HIPK3 TOX4 TBXAS1 IL27 FHIP2A TIMP2 CXCL16 RNF146 MAP3K5 RLIM
OR14J1 ECE1 USP8 CYBC1 ZNF267 SLMAP SLCO4C1 CNIH4 IFRD1 CHIC2 TMEM91 TRPM2 H2AC4 PFKFB2 RNFT1 SAMTOR PHKA2 FABP4 PPARG SQOR SBNO1 CDK5R1 ANKRD34B TGFA PGM2
PSMD6 CPEB3 GPAT3 IGF1 ADAM9 PRKCB CD24 PTPN12 XRCC4 PPP4R2 SLC49A4 CC2D2A CEMIP2 CLTC IRAK4 HDAC4 TNPO3 CATIP VAPA TK2 ITGB3BP SLC22A1 ALPL LILRB5 LRPAP1
ASAP1 TMEM212 CNTNAP5 MAPK1 IL18RAP PLCG2 SVIL SIRPA KIF5B AP3B1 IGF1R CSNK1A1L TCN1 HSPA1A USB1 SLC10A2 CRACR2B SPATA1 ATP5MJ RASGEF1A ESCO2 LRG1 BLOC1S1 CD177 CLIP1
SPTSSA SIRPD ATP6V1B2 SMIM3 TMX4 DENND10 USP35 SPTLC3 UPB1 OSCAR SCN1B ADM2 IQGAP2 PELO SCYL2 RARA KCNE4 TGFBR1 FPR2 TYW5 MSRB2 S100A3 FOSL2 RASGRP4 PRL
TMUB2 UBE2W NDUFB3 TMEM11 NIBAN1 PCDHB11 KIF13A WDSUB1 LPAR4 ZSWIM6 CHD7 CC2D2B APOBR MINDY2 SOS2 ACSL1 KIF24 CD63 CYP26C1 LSMEM1 PSEN1 GNG5 AP3S2 CREB5 JMJD6
GBE1 SFT2D1 EDEM3 TSHZ3 EP300 ITGA7 ZNF516 EVI2B GABARAPL1 MARCHF5 PJA2 CYSTM1 HNRNPH2 PHC2 NOXRED1 TLR4 RAB33B PEX11G C11orf42 NUMB SLC6A6 COL14A1 ACSL4 ROPN1L SUMO1
SERINC3 AZIN2 ROCK2 NFE2L2 NR2E1 TINAGL1 LMTK2 PDLIM7 TUFT1 MINDY4B HAT1 TM6SF1 APBB3 APPL2 PRPF18 YTHDF3 SLC40A1 GIT2 OTULINL RALGAPA2 BMX ZMPSTE24 PDE5A CDH26 PLOD1
WDFY3 MEGF9 SPOPL STK24 ZNF445 CHPT1 ADGRG3 OSBPL11 CNEP1R1 FBXO38 IGFL4 CMTM1 ITPRID1 CAB39 LAPTM5 RIPK3 C1RL RNF10 MAP4K4 SBF2 SLC9D1 ITPRIP CD55 SHOC1 IL4R
SLCO3A1 HYCC2 MARCHF7 CELF3 REPS2 DSE PHF20L1 GCA MYD88 CSGALNACT1 CTDP1 ARPC3 GPR141 DNAJC13 GK3 FLT3 BAIAP2L1 MINDY1 SIGLEC14 DSC3 TUT7 LGALS9C MOSPD2 MAP2K6 RNF175
RHOG TM9SF2 SORL1 ACSS3 MINDY3 FBXW2 B3GNT2 KIF1B CPE S1PR4 UNC13D OR2M3 GNS NMI FURIN ADAM10 NEK7 ADAMTS2 ANO10 ATP9A AGTRAP FLOT1 BPI KLHL8 FBXO33
MASTL GK PIAS2 LINGO3 GALNT15 ZEB2 SMG5 TOR4A NQO2 S100A11 LACTB NACC2 NMNAT3

Gene set: GSE196117 1 V 8 CLARITHROMYCIN HUMAN
Study: GSE196117
